# PSMC3

Organism: Homo sapiens
Source: Harmonizome dataset CM4AI KOLF21J CRISPRi Gene Perturbation Atlas
Set type: gene perturbation
Association: gene-gene perturbation associations by differential expression of gene A following perturbation of gene B
Measurement: gene expression by RNA-seq

proteasome (prosome, macropain) 26S subunit, ATPase, 3. The 26S proteasome is a multicatalytic proteinase complex with a highly ordered structure composed of 2 complexes, a 20S core and a 19S regulator. The 20S core is composed of 4 rings of 28 non-identical subunits; 2 rings are composed of 7 alpha subunits and 2 rings are composed of 7 beta subunits. The 19S regulator is composed of a base, which contains 6 ATPase subunits and 2 non-ATPase subunits, and a lid, which contains up to 10 non-ATPase subunits. Proteasomes are distributed throughout eukaryotic cells at a high concentration and cleave peptides in an ATP/ubiquitin-dependent process in a non-lysosomal pathway. An essential function of a modified proteasome, the immunoproteasome, is the processing of class I MHC peptides. This gene encodes one of the ATPase subunits, a member of the triple-A family of ATPases that have chaperone-like activity. This subunit may compete with PSMC2 for binding to the HIV tat protein to regulate the interaction between the viral protein and the transcription complex. A pseudogene has been identified on chromosome 9. [provided by RefSeq, Jul 2008] (NCBI Entrez Gene Database, 5702)

Increased expression (701):
CPA6, S1PR2, IL27RA, SLC9A9, ITPRIP, USP19, FAM131A, HLA-DRB1, UNC80, SPR, LMTK1, CTSS, PPP2R2C, SLC2A10, SLC16A7, IQUB, SEL1L2, TOR2A, MEX3B, ACP5, SPINK2, SEMA6C, RFESD, IRAK3, CASP8,
ADAM8, PCP4, PLCH2, TMEM229B, NUTM1, FNDC7, PLCXD2, KCNMB1, TRIM72, MUC4, LRRC17, HCN4, FKBP9, MADCAM1, LRATD2, ADAM11, TK2, FAM47E, SZT2, REEP1, GALNTL6, KCNK17, CCDC178, FAAP100, C2orf81,
NTNG2, TMUB2, MAP10, GSDMA, ITGA5, ZNF425, CD55, FAM114A1, PSMB6, MANSC4, COL8A1, ARSA, ABHD14A, RGL2, HPGD, MORN3, PTGER3, SYTL5, ADAMTSL2, OTOGL, SERF1B, ACAN, CEP295NL, ZNF560, CD86,
ADRB2, SMOX, SMARCD3, ZDHHC1, HHIPL2, KHNYN, MMP3, ALDH1A2, CCNB3, NOD2, SULT1A3, LAT2, CSTL1, OSBPL5, DCDC1, PTK6, SLC25A45, ZBTB47, SPESP1, KAT2B, PNLDC1, ANPEP, CFAP53, SLC22A3, RBM24,
ITIH4, ETV7, MYOZ1, KCNK10, GGN, TIE1, ARID5B, RHOU, GRM6, NOXRED1, AMPD1, VENTX, ST8SIA4, NPB, WNK4, TECTA, PTGS2, GRIN2C, TRDN, RLN1, PPP1R3C, CR2, SLC10A4, CIC, GLRA1,
LCN10, TDRKH, DLX4, C16orf86, TRIM47, SLC37A2, TRAF3IP3, DDX20, TMEM200C, SPINK13, NPIPA5, ZNF343, CBR3, TMEM82, NOL11, TNFRSF6B, CNTN5, TBC1D30, SPRR2F, GLP1R, SCN4B, SIM1, CC2D1B, CLDN15, JRK,
FKBP2, KY, DDC, SMLR1, SLC2A9, ZBTB22, SLC22A8, ALOX5, ATP4A, NGEF, TSPAN1, ZNF446, DOK3, ARMC5, PROX1, MUSTN1, TMOD4, TMOD1, MPIG6B, DNAI3, DUSP29, ATP5MGL, ITPRID1, DEUP1, CCNP,
H4C4, CCDC194, C17orf113, SLC67A1, ERFE, SLC49A3, ELFN1, H1-1, RO60, NIBAN3, FAM90A12, SEPTIN4, GRAMD2A, TENT5C, PLAAT1, H2AC13, INKA1, CIROZ, DHDH, AKAP5, SCARA5, SPDYE2, KLK1, SPSB3, ATP13A4,
LCMT2, PCDHA4, LRFN3, MTNR1A, SLC60A1, NTRK2, PIGZ, NIPSNAP3B, ZNF491, FMNL1, NECAB2, NOTO, NYAP1, JOSD2, CFAP74, SMOC1, ZNF853, TIPARP, WSCD2, OR1F1, SCIMP, CRACR2A, CLDN23, GSC, UTS2,
SAMD11, NPIPB6, TMEM114, BEST2, ZNF688, ZNF687, NHLRC1, CDK3, PCDHB10, MLPH, CLDN5, IRF7, SERTAD1, BIK, CYP2F1, AKR1D1, IDO2, STYK1, OR2A14, FAM133A, PCDHA11, HPD, FBP1, KPNA7, TSPAN10,
ELN, SMYD2, ALDH1L1, KCNC1, SCX, AVIL, HTR2B, OCA2, GOLGA6A, TMEM54, FBP2, WIF1, INSL6, KLHL14, TMED6, NIPAL2, FBXL22, RHBDL1, MYH7B, ARL11, PRSS51, ANKMY1, PRSS55, PAH, CCDC7,
SERPINI2, MIEF2, AVPI1, ZSCAN1, GAB3, PRPH2, USP18, TCEA3, AQP3, TGFA, ETNPPL, SYNM, GP6, ZNF750, KLHL1, RPGRIP1, TCTA, OR4D1, NGF, ACBD4, FUT2, PTPN22, CABP5, DPEP3, PCDHGB4,
RPRML, SCNN1D, CPXM1, IP6K3, HHAT, ZDHHC11B, P2RX4, CEND1, SYT3, TPK1, SLC7A7, TRIM58, SEMA7A, PSORS1C2, VWA3B, TRIM54, OR2F1, PSMB3, APCDD1L, DRD4, VTCN1, ALOXE3, ERICH6, GREB1L, RUMY3,
ADAM12, PCSK2, TM4SF18, ARMCX5, CCDC22, CCDC184, CBX4, RAD9B, SLC24A5, CYS1, EMP3, F10, NAT2, IL40, CD248, ANKFN1, SEC14L5, ZWINT, PRKAG2, PGM3, GTF2A1, SYT9, GPR158, ZYG11A, HSF2BP,
ZNFX1, SSB, TDP2, DNAJC2, PSMA1, ZNF667, TRIM32, YAF2, ROBO3, MORN2, CD164L2, BNIP1, ARHGEF17, ZCWPW2, PLA2G12A, SENP1, DHRS3, ACSM6, ADAMTSL1, SLC9B2, MMAA, NUDT13, CHRM2, SYCE2, PAN2,
UCHL1, SDHB, RPL28, PSMD14, NMNAT2, SNIP1, ZNF226, XPOT, GEMIN5, LSM5, NDUFC2, RIPOR2, TGFBR2, USP44, ZNF397, NOCT, CCDC186, SMIM10, ITFG1, RNASEH2B, SERTAD3, SMIM11, ZNF273, HEBP2, GARNL3,
DTYMK, SLC25A11, DYNLL1, SACS, POMP, CHCHD10, TEFM, KBTBD11, TMEM91, THUMPD3, MAPT, ICE2, ANP32A, GPN2, MSX2, CDK8, HEMK1, TELO2, POLR2I, BRSK2, ATRNL1, CDC6, TWSG1, DCTN6, PLEKHA3,
JPT2, ATP5PO, ATP5F1C, NSMCE3, GPAT3, MRPL58, RAB6A, RIN2, TASOR, RIPOR1, BTBD7, MYLK3, GPC5, SLC25A35, GRAMD1A, YIPF4, ADIPOR2, GPHRA, CDC42EP3, MEIS1, RUBCN, FKBP1B, GHITM, PLA2G3, SORBS3,
CFAP91, PTPN13, TMEM200B, CHST4, DMAC1, TARS3, PCNP, RESF1, H3-3A, ADSS1, NEMP2, TEPSIN, GAS2L1, CRYZL2P-SEC16B, SELENOP, GNAI2, ACSBG1, STRAP, FOXK1, CHCHD4, MPDZ, NR6A1, ANKRD13D, SVOPL, IP6K2,
PNPLA3, MSH3, CHST13, OPLAH, LRRC1, MRPL36, PPP1CB, SOCS6, ARPC5, ITPR3, SAMD12, STRN3, HTR3A, MRPS7, CALCOCO1, TMEM126A, SF3B5, LYPD3, DUSP3, DPH5, CARF, FRYL, TMEM185A, RPS3, UBA3,
TYMP, GPBP1L1, FANCM, FCHSD2, FCHSD1, NUTF2, NBPF15, ADGRG5, YEATS4, GPRC5B, CTTN, CACUL1, PPP4R2, ZKSCAN4, MAST2, DOC2B, BANK1, FXYD2, WDR72, EEF1B2, CLASP2, DCST2, MYL12A, RDH13, TOPORS,
PDGFRB, ADAMTS16, ZNF268, AURKA, SURF1, YJEFN3, APOM, NANP, YY1, COPG1, PLSCR1, ARHGAP25, MON2, CDK13, CIART, PLXNA1, DHPS, FBXL16, HMG20B, ASGR1, MRPL24, NMB, NEK5, HMGN1, SPATC1L,
STARD4, PIK3R4, ARL6IP1, PLEKHH3, PLEKHH2, PLEKHH1, ECD, MFN1, CCDC169, ZBED1, BCAS3, ZNF530, ZNF532, BLVRB, KCTD11, HECW1, ERAL1, PARP4, EIF3G, C10orf95, USP38, IPO5, BANF1, DDX50, C17orf75,
PPP6R3, PAIP1, TRMT10B, TBCA, MECR, MME, MMP11, GSTP1, GLMP, PCYT1A, PPP1R37, VPS35, EXOSC9, ITLN2, MMP15, FAM120A, BRD4, TNK2, EDF1, OSBPL7, LDHD, ICAM3, NRBF2, DSG2, NCK2,
FLYWCH2, PFKL, CBX1, HAGHL, TRPC4, DSCC1, PNISR, ST13, PGK1, CDH12, MRPS18A, XAB2, DDT, VPS11, FJX1, EWSR1, VEPH1, BRWD3, NDST2, MCM5, CXXC5, DPAGT1, NME7, ZNF547, PHB2,
ERV3-1, GLRX5, CHGB, SGK3, TMEFF1, SFR1, NAA16, ROBO2, NFKBIL1, AMOTL2, SPPL3, LRFN5, KCNIP2, GAPDH, OGT, RAB2A, IGFBP2, DAPK3, GGCX, AP2A1, STON2, GRK4, ORAI1, KIRREL2, SNX2,
PLD5, UBE2V2, FRG1, PLXNB1, FBXO2, FAM184A, RBMX, ATP6V0A1, YIPF6, CYP2S1, RNF213, PAPSS1, STYXL1, WDR1, GOSR1, CLNS1A, FERMT1, ITGB1BP1, NEURL4, AIMP2, B4GALT6, KATNAL2, RNF214, GMCL1, NIFK,
SLC39A3, CELF4, PLP1, MTCH2, KCTD10, PSMC1, NUP42, TXNDC12, FAM162B, ATF6, SELENBP1, GGA1, AGPAT5, ANO10, BYSL, DTWD2, PMS1, SKP1, KRI1, TIMM17B, LGI4, MAP3K8, PIAS4, ATF6B, NIPSNAP3A,
WDR70

Decreased expression (1000):
CCDC177, CNR1, C19orf18, INTS12, MORN1, MAP2, LRRN3, TNFRSF10A, KIF9, ZFPL1, UGT3A1, BAG3, TULP2, PYGM, ARL4D, ZNF774, DHRS2, BOLA1, RSPH3, BRF1, CYTL1, TMEM74, BSN, ZNF799, LFNG,
EFNA3, NME8, VPS18, LAMC2, ACVR1C, ISG20, SLC5A4, GRHL3, IL11RA, NR1H3, SIX5, RETSAT, CPNE5, PTGFRN, DDX60L, ZNF280B, CUL7, ZNF773, MTFMT, PDE1A, PRR19, ABCB10, ARMC3, SDCBP2, SLC2A4,
MAP3K14, PAK5, GUCY1B1, SLC66A3, PURB, SLC27A5, TRAPPC8, RPS6KB2, ZNF248, PHLDA3, CPOX, SLC37A4, CDKN1A, TNFRSF8, MED12, RRAS, C14orf132, CSDE1, TOR1AIP2, JADE2, CRAMP1, SHOC1, CCP110, ACBD7, SLC35B2,
D2HGDH, BCOR, ZSCAN9, SLC2A11, SART1, ERBB3, RUSC2, UBTD1, RP2, SORBS1, NKIRAS2, THAP2, DLG5, SLC25A29, SEMA4C, STAT2, TMED4, CPSF6, SERPINI1, TNPO2, SAP18, MTA2, MRPL46, DSN1, SUZ12,
SSBP3, LPIN1, PUM1, POLA1, ZNF398, FBN3, PIK3R3, ZFYVE9, SMS, STXBP5, ACTN3, AFAP1L2, CABP1, RNF31, MEF2C, ARAP1, LENG1, GPSM1, PRKCH, HERC6, ADAMTS17, BPNT2, PPFIA4, ZYG11B, THAP1,
CERS3, LPAR2, ATP8B3, NUDT7, PPP1R15A, LYRM9, TRIM62, GLIPR1L1, CATSPERB, H2BC4, CRIM1, PLEKHA1, KRABD5, LDAF1, TSPAN15, KCTD15, VIPR1, CCDC61, UCK1, CDC16, HSD11B1L, CSTF3, WDR45B, DCAF17, TRMT5,
OLA1, BBS4, PXN, DUS1L, CASC3, CLASRP, ZNF195, OLFML3, HOMER3, DARS1, STX8, HFM1, NRP2, MAMDC2, SPTBN2, MYEF2, RAD51AP1, TMEM116, UFSP1, CHST1, ITGAL, CFH, GAGE12C, UPK1A, MSMB,
OR52N5, GALNTL5, GOLGA8F, SLC18A1, ZNF831, SLC17A1, TEX26, PLA2G5, LGALS9C, MAP1A, WNT1, LMX1B, OR6V1, SP140L, CCNA1, PCDH20, LAMB4, RSPH9, KRT31, IL25, XRCC4, PCDHAC2, REG1A, REG1B, OSR1,
GPR148, RIN1, ERVV-1, NAT8, FOXF1, CLUL1, ZNF383, KRTAP3-1, CAPSL, DEFB135, DEFB136, KRTAP10-3, EFCC1, LGALS12, CSF1R, GPHA2, DCT, CSDC2, MLYCD, PSG8, PSG2, OR4F21, OR8B2, OR8B3, GTF2H4,
IFNW1, LHX2, CISH, CDIP1, ZNF497, ZNF496, DAW1, HOXA4, HOXA2, CTSK, TAGAP, ZIM2, NT5C1A, OTOP3, DLX5, DLX3, GSTA1, FCRL2, TPPP3, ARL2, MC3R, ITGB2, FGR, FGG, TAAR8,
PRR30, OR51S1, C8A, HLA-DQA2, UTS2R, HK3, SAMD7, CHRNA1, CWH43, C20orf141, TTC16, SLC31A1, FBXO43, PRDM9, COL6A5, KLK15, SIAH3, P2RX5, PCDH12, CHI3L1, IL18, IL10, IL11, CCL14, CCL17,
SERPINA2, TAT, IFITM5, P2RY13, EVPLL, WNT7B, TMEM139, SCGB1D4, C2CD4A, C2CD4B, DRD2, TLR10, CGB8, RANBP3L, NDNF, IRGC, GABRR2, PSKH2, HTN1, CLEC4E, CLEC4D, BECN2, HTR1A, CPA2, CPA5,
OSM, SH2D4B, CD53, SPATA3, HKDC1, OR9I1, KCNF1, FRAT1, SERINC4, NPFFR1, HAVCR1, PLET1, LAIR2, TMEM204, KDM4E, GOLGA6B, KLHL40, UGT2B17, ERICH6B, PRM1, MAP3K10, JAKMIP1, LCN9, PRAMEF10, EME1,
OR7E24, ADAMDEC1, FAM222A, S100Z, CXCR3, CLRN2, CRYBB2, HHATL, PRSS1, SPATA31A1, POM121L12, C11orf91, KCNS1, CTAG1A, KLHL6, SERPINB13, SERPINB12, EFCAB8, CERKL, RGSL1, LRTM2, NXNL1, EDN3, HAMP, MR1,
MRGPRE, CLIC3, CSF2RB, GAB4, ZSCAN4, AKR1B15, PRKACG, CCL24, MYOD1, NANS, SPTBN5, TFAP2B, TFAP2D, RPA4, PCDHGB2, PCDHGB7, PCDHGB5, ZNF365, VAX2, CABP2, MBOAT4, SLC25A52, GPATCH2L, HP, PYHIN1,
MPC1L, DCAF12L2, KIR3DL1, BLID, KRTAP6-3, SPAG11B, OR9Q1, ACE, KRT16, KRT12, NGFR, PLA2G4F, OR8H2, CMTM5, ONECUT3, FCN2, HCAR1, TSPAN32, TSPAN33, FOSB, TCF21, PDCD1, PRSS57, BPIFA1, PIP4K2C,
DEFB116, DEFB112, TRIM29, ECM1, TBC1D26, PRR15L, PSMB11, ACKR1, FAM25C, ABCA12, OR51F2, POU3F1, SP100, EPX, JPH2, PIK3C2B, ACTR3C, ROM1, POTEI, POTEG, POTEA, FUT6, AQP10, SLC5A5, FGF16,
VCAM1, KCNJ16, KCNJ18, NOS1, TMEM86A, SULT1C3, CD8A, CD8B, PRAP1, PIK3R6, CIB4, CYP7B1, C4BPB, CCNY, ZNF316, PSG11, METTL24, MLKL, TGM7, OR10G6, ISX, OR10G2, DBF4B, PPP1R3E, MSANTD1,
HTN3, TAS2R42, SLC38A11, OPN1SW, CDCP2, ACSM2B, KRTAP9-9, LANCL3, RAB7B, OR4M2, STOML3, FOXG1, LPO, ZFP36, LOXL4, TRIM64C, ICAM5, OTX1, CLEC2A, ANKRD30A, STK32B, AREG, ABRA, CD38, PSD4,
R3HDM2, ALDH1A1, KRTAP13-2, WFDC13, G6PC2, MEIG1, HIGD1C, HIGD1B, DSPP, NRSN1, SPDEF, OR4E2, OR4E1, NR2F1, OR4C45, KRTAP20-2, HRK, PRSS27, KRTAP4-2, KRTAP12-4, CD180, WAS, FARSA, RNASE3, RNASE2,
CCDC89, CNDP1, EMCN, LHX1, ARSH, KRTAP5-8, KRTAP5-9, XAGE5, LOC102724877, TENM3, GAD1, SLC22A4, ADCYAP1, RTP1, KCNU1, S100A7A, ITIH1, ITIH6, SPACA5, PODNL1, OR4P4, HMX3, HMX2, BRPF3, REM2,
RPEL1, SP9, KLLN, THSD4, TMC3, UBE2NL, AIRE, PRAMEF1, OR10D3, GALR2, SULT6B1, LGALS2, LGALS7, BMP4, RASSF5, MPL, AVP, POLRMT, VSX1, DIO3, ATOH1, IL2RA, BFSP2, MMP26, RHO,
GIMD1, TREML4, COQ7, MUC20, GPR101, LRRC66, MISP, SPINK14, LONRF3, SHH, OR1D5, NUDT18, LGI1, LGI3, SGTB, F2, OCSTAMP, TTLL2, RLN3, CRH, PSCA, KCNE4, BCHE, SMIM5, KIAA2012,
MOGAT3, UBA7, PRLH, MS4A18, OR1L1, OR1L3, FSCN3, ZSCAN22, TDRD9, C1orf141, ZNF556, DEFB121, TNFRSF9, TNFRSF4, SNPH, SFTPB, SFTPC, RGL4, CYP4F11, CXCL9, CXCL8, GCKR, BIRC7, BIRC3, F8A3,
SPRR1A, SPRR1B, OR13D1, ARHGEF15, SLC39A2, CA6, OR5F1, PECAM1, SLC23A3, ADAD1, GYPA, FAM86B2, FABP4, GABRA4, GABRA2, TLX3, MUSK, SPOCD1, XCL2, XCL1, MRM1, MSC, SIGLEC5, LILRB4, OLIG2,
EPHX4, LYVE1, CACNA1H, PAX8, ZNF101, LRRC53, LRRC56, OR4K1, LMO1, FOXI1, TMEM174, ELSPBP1, CCL5, CCL8, VSTM2L, CCDC63, SH2D6, CXorf65, SLC25A47, CYP4A11, OR10A7, DRICH1, IL5RA, BLK, OR6Y1,
TNFSF14, PCDHGB3, UPB1, KRT25, NCF1, NCF4, DEGS2, CAPNS2, TM4SF4, TM4SF5, TIRAP, CCPG1, PCDHB7, DCAF4L2, GLUD2, UGT1A4, UGT1A3, PDIA2, ADIPOQ, DNASE1L2, MAGEA9, MAGEA8, MAGEA3, MAGEA2, MAGEA1,
TEX13A, CCRL2, AKR1C2, BTC, OR10V1, SPINK7, HTR5A, SPATA31A5, ASPDH, PTX3, PLCG1, BSND, IGFL3, IGFL2, OR51G1, SERPINA11, SDR9C7, NPPB, NPPC, A4GALT, RXFP3, ROBO4, CPXCR1, MAGEB10, MAGEB16,
PPP3R2, MS4A4E, SCGN, OR1I1, ZSCAN5B, RP1L1, CDH6, NETO1, SLC6A4, PARP3, CEMP1, LRRD1, TXLNB, MYO7B, NYAP2, EGFLAM, LILRA6, CD93, CYP11B1, LURAP1L, SDHAF3, AGTR1, CST11, IFNA2, SLFN11,
HRH1, LHCGR, KRTAP10-10, FOXL2, TARP, TSSK6, TSSK4, GPR4, TAS2R7, TAS2R3, P2RY4, GUCA1C, SLC22A12, KBTBD13, FAM3B, FAM3D, FRMD5, KLF11, KLF17, KLF14, ZNF597, LIPF, OR5H6, OR4N2, SECTM1,
RAB44, GABRB2, PPP2R5B, SLFN14, FOXD4, SLC35D3, PCDHA2, CDX2, NKX2-5, OAS2, TMEM95, MTNR1B, PEX6, ACHE, PRB3, PTPRC, PTPRH, ARL5C, TMIE, APCS, TUBA3E, CCDC13, CLDN9, CLDN2, MAGEB3,
IRF5, OR6C3, OR6C1, CLDN8, PRADC1, C3orf80, SCN10A, OR2Y1, ANXA10, MEOX1, KRTAP22-1, LDHAL6B, ULBP3, ULBP1, C10orf62, OR4F3, UROC1, LRIT3, CCT8L2, CACNA1S, OR2A12, HAPLN2, GPATCH8, PDZK1IP1, IL6,
BHLHA9, CYP11A1, GDF10, MYH13, SMIM10L2A, MIA, UBL4B, SLAMF8, SLAMF6, DEFB104B, ESR1, PRRT1, C1QTNF5, PLEKHD1, TCF23, KDM4A, CCR1, CCR2, CCR3, CCR7, CCR9, XAGE2, CACNG2, ATP2B3, MS4A13,
RGS21, PLB1, PCK1, OR10K2, OR10K1, GTSF1, ALG10B, C3, VCX3A, BLNK, IL1R2, IL7R, FMR1NB, FGFBP2, FGFBP1, GPR132, LRRC70, GDF2, GDF7, UBTFL1, LGSN, ASZ1, PCDHGC4, SMCP, CNGA3,
MS4A5, SYT15, KL, LSM11, GATA6, HNRNPCL4, F5, HTR3C, ZNF705A, LY6K, OR52E6, SERPINA7, ACTL6B, GC, CYP4F2, OR52K2, GCG, VASN, UGT1A10, IQCF3, KLB, TMPRSS6, CYP2C9, KLHDC7B, RSPH4A,
SLC2A5, CEACAM3, OR6C68, FAM220A, FOXN4, MLN, FIMP1, SPRR2B, SPATA31C1, KRT80, KRT81, KRT82, STX11, MOSPD2, FRG2C, TMIGD1, ASB11, GOT1, ELOVL3, TCERG1L, HOXC10, HOXC13, SPIC, CXCL10, VGLL1,
GPR35, GK2, CCER1, LCE3D, RAX2, TYROBP, PANK4, ST6GALNAC2, CLEC10A, OR10H1, ZNF726, GBP7, GBP6, GBP5, PCDHGA9, OR6N1, MT4, ARX, HAO2, PSPN, SLC7A13, PYCR3, CRACD, H3-5, DERPC,
CFAP410, GMCL2, TARS1, TMEM275, SLURP2, TAF11L9, PLAAT4, G6PC1, GPRASP3, MARCHF10, LRATD1, ACOD1, CARMIL3, MINAR2, MSANTD5, TRARG1, ODAD4, MTRFR, CABCOCO1, CGB3, H2BC3, CFAP206, CBY2, FNDC11, NFILZ,
TEX55, GARIN5B, TERB2, TEX13C, H2AB1, MEIOSIN, CPHXL, ACP4, MUCL3, CCDC188, MYMK, SERTM2, FYB2, GPR15LG, SMIM43, TMEM238L, H4C14, H2BC12L, SPAAR, CFAP97D2, TMA7B, LOC124903372, LOC124903233, OOSP4A, LOC124906010,
SPMIP3, SPMIP8, KIF1C-AS1, ZNF606-AS1, LINC02893, FMNL1-AS1, FAM240A, SPEM3, SMIM42, TEX51, SSU72L3, SSU72L6, CIMIP2C, OR5BS1, OR14L1, SCYGR5, CIMIP2B, OR1R1, CATSPERH, LRTM3, KRABD1, GOLGA6L26, SAXO3, LOC122394732, LOC122455340
